A549 LINIFANIB 1ΜM 24H
Homo sapiens, Enrichr library Sciplex Drug Perturbation Signatures 2025

Set type: genes differentially expressed after treatment with a drug or compound
Resource: https://jaspar.elixir.no/

Up-regulated or higher (499):
AAK1, ABCC1, ABTB3, ACACA, ACBD6, ACLY, ACTG1, ACTN4, AFG2A, AGAP1, AKR1B1, AKR1B10, AKR1C2, ALDH1A1, ALMS1, ANAPC7, ANKRD11, ANKS1A, ANXA1, ANXA8L1, AP2M1, AP2S1, ARHGAP18, ARID2, ASAP1,
ASAP2, ASPM, ATG7, ATP2B1, ATP5MC2, ATP6AP2, ATXN10, ATXN2, AUP1, B3GALNT2, B3GNT2, BBS4, BBX, BCAS3, BLTP2, BMP6, BPTF, BRF1, BRI3BP, BRK1, BSG, BUD13, CAB39, CALM2, CALR,
CAMK2D, CAPZA1, CARNMT1, CAVIN1, CBL, CCAR1, CCND1, CCT3, CCT4, CCT5, CCT7, CD44, CD81, CD9, CDC50A, CEACAM6, CELF1, CELSR2, CENPF, CENPP, CEP128, CEP152, CERT1, CHD9, CHML,
CHST11, CLPTM1, CLTA, CLTC, CMIP, CMPK1, CMSS1, CNOT1, CNOT4, COA1, COASY, COL26A1, COL5A2, COPB1, CORO2A, COX5B, COX8A, CPLX2, CPSF3, CRLF3, CSGALNACT1, CTBP2, CUEDC1, CUX1, DAG1,
DCAF10, DCP1A, DDRGK1, DDX56, DENND1B, DHCR24, DHX30, DIAPH1, DIMT1, DNMBP, DOCK10, DRAM1, DST, DTNB, ECT2, EGFR, EHD2, EHMT1, EIF1, EIF3B, EIF4B, EIF5AL1, ELOVL6, EMC3, ENAH,
ENO1, EPB41L1, EPB41L4A, EPC2, EPS15L1, ERP29, ESF1, ESR1, FAM120A, FANCI, FAT1, FBXO11, FBXW7, FGD4, FLNB, FOXM1, FOXN2, FSTL3, FTSJ3, GABPB1, GAPDH, GCLC, GFM1, GFRA1, GLI2,
GMPS, GNPDA1, GPAT3, GPBP1, GPC6, GPD2, GPHN, GPR39, GPS2, GTF2A2, H2AZ1, H3-3A, HEATR1, HERC2, HEXIM1, HLA-E, HLCS, HNF1A, HNRNPU, HNRNPUL1, HSDL2, HSP90AB1, HSPA1A, HSPA4, HSPG2,
HUWE1, IDH1, IGF1R, IGFBP4, IGSF11, IL10RB, IMMP2L, INPP4B, INTS10, INTS9, IP6K2, IRF2, ITGA3, JAG1, JPT1, KANK1, KANSL1, KCMF1, KDELR1, KHDRBS1, KHSRP, KIAA0232, KIF21A, KPNA6, KRT18,
KRT19, KRT7, KRT8, KRT81, KTN1, KYNU, LAMB1, LARP4B, LBR, LCMT1, LDHA, LDLR, LGALS12, LHFPL2, LIMCH1, LRBA, LRP6, LRPAP1, LRPPRC, LUC7L, LYPLA1, MAGI3, MAP2K6, MAP3K14, MAP4K4,
MAP7, MARK3, MB21D2, MBOAT7, MBTPS1, MED13, MED13L, MGST1, MIB1, MIPEP, MIS18BP1, MKI67, MLF2, MLLT3, MMS22L, MORC4, MRPS18B, MRTFA, MTREX, MTRFR, MUSK, MYH14, MYL6, MYO10, MYOF,
NAA25, NAT8, NCAPD2, NCOA3, NDUFAF6, NDUFS4, NDUFS8, NF1, NFATC3, NHS, NOSIP, NOTCH3, NPAS2, NPAT, NPRL3, NR6A1, NRCAM, NRG1, NSD1, NSMCE2, NTMT1, NUP160, NUP54, NUSAP1, ODF2,
OLA1, OSMR, P4HB, PA2G4, PACS1, PAK4, PARD3, PARD6B, PBK, PBX1, PCBD2, PCCA, PCDHB11, PCLAF, PCOLCE2, PDE10A, PDE7B, PDLIM5, PDSS2, PEX14, PFKP, PFN1, PHACTR4, PHC3, PHF3,
PIEZO1, PIK3C2A, PIR, PKM, PLCD3, PLCE1, PLEC, PLEKHA7, PLXNA2, PMEPA1, POLA1, POLA2, POLR2A, POTEF, PPM1B, PPP2R1B, PRIM2, PRMT3, PRPSAP2, PRR12, PRRC2A, PRRC2C, PRSS23, PSMB5, PSMD11,
PTPRG, PTPRJ, PTPRM, PURB, RAB11FIP3, RAD51B, RALGPS2, RAPGEF1, RAPH1, RARB, RBCK1, RBFOX2, RBM15, RBM26, RBM47, RBPJ, RBPMS, RCN1, RHBDD2, RNF115, RNF38, RNF4, RNFT2, RNGTT, ROBO1,
RPL32, RPL34, RPL35, RPL37A, RPL38, RPLP1, RPLP2, RPS2, RPS23, RPS29, RPS6KB1, RPTOR, RSPO3, RUVBL2, S100A4, S100A6, SAE1, SCAPER, SCARA3, SCD, SDC1, SEMA3C, SETD5, SF3B2, SIAH1,
SIK3, SLC1A5, SLC2A6, SLC31A1, SLC35B4, SLC35F3, SLC38A10, SLC3A2, SLC4A2, SLC6A4, SLC6A6, SLC7A5, SLCO3A1, SLIT3, SLMAP, SLTM, SMAD6, SMARCC2, SMC1A, SMC4, SMIM44, SNRPA, SNTB2, SNX19, SNX5,
SPIDR, SPTBN1, SRGAP2, SRRM2, SSH2, SSRP1, STIM2, STIP1, STRBP, STT3B, SULF2, SUZ12, SYNE1, SYT1, SYTL2, TAGLN2, TANGO6, TBC1D14, TBC1D4, TBC1D9, TBX18, TCFL5, TCOF1, TEAD1, TFDP2,
TGFBR2, TGM2, THADA, THOC2, THRB, TIMM17A, TLK2, TLN1, TM4SF18, TMEM63A, TMT1B, TNFAIP8, TNPO3, TNS3, TOP1, TOP2A, TOP6BL, TP63, TPD52L1, TPI1, TRAM1, TRAPPC12, TRIM37, TRIP11, TRPS1,
TSPAN4, TSR1, TTC3, TUBA1B, TUBB, TUBB4B, TUBG2, TUFM, TUSC3, TXNDC12, TYMS, UBA52, UBAP2, UBE2E1, UBE2E2, UBE2K, UBL4A, UGDH, USO1, USP33, USP39, USP45, USP9Y, VKORC1L1, VMP1,
VPS13B, VRK2, WASF2, WDHD1, WDR35, WDR62, WDR75, WIPF2, WNT7B, WWP1, WWTR1, XPO1, XPO4, XRCC4, YWHAB, YWHAE, YY1, ZFAND5, ZNF148, ZNF710, ZNF75A, ZNF839, ZSWIM9, ZZEF1

Down-regulated or lower (500):
UBE2D2 MTA3 TULP4 EPS8 SHTN1 SEZ6L2 SNX14 AOPEP PPIB GMDS CYP24A1 WDR70 TPT1 RPL13A PDIA6 CADM2 DENND4A GPCPD1 IFT81 FOXK1 PLCH1 SLC7A6 HDLBP LMNA NPLOC4
IRS2 UBXN2A TRA2A ARIH1 CARS2 DNAAF9 ARFGEF1 KRIT1 ATP11A SH3D19 PDE4B PLIN3 CACNA2D1 MKLN1 NPC1 RIN2 CYSTM1 ZNF609 PLEKHG2 CHD4 FAM133B DCAF7 STXBP5 ERBIN GOLGB1
SCARB1 TFPI TTC19 ADAMTS10 VASP RAB6A NDUFB2 SLK LSM14A YWHAZ EXT1 ALDH3A1 SCN9A NR4A1 DOCK5 NEO1 CCSER2 P3H4 MTMR10 NR4A2 LSM12 NCOA1 NSRP1 FNDC3A YTHDF2
WASHC4 LTBP1 USP34 LLGL2 GLG1 PRKAA1 PPP6C USP53 CD55 AGFG1 EML4 AGPAT3 TRPM7 PITPNC1 IGFBP3 EIF3M DHRS3 ETV6 OSBPL9 SND1 ZBTB1 FRMD8 ARHGEF28 MUC5AC MRPS35
COPA NCOA2 PLAUR DIAPH2 GON4L BIRC6 DHX57 USP3 UBA2 OGA ITFG2 HDAC8 GPRC5A VAC14 STX8 MUC5B RPSA NUFIP2 ZNF638 RACK1 RBBP4 MTHFD1L RPL8 UBN1 MCM4
SERPINE1 TATDN1 C2CD5 MTCL2 PPP1R9A TTC28 FN1 BRWD1 AGO3 CLASP2 RARRES1 CRK CTNNA1 IPO11 CCDC88A EZR FSTL4 USP9X TBC1D8 PRC1 OXSR1 AKAP13 ZBTB20 FAM107B NQO1
HSPA9 IQCB1 UBTF OPHN1 PATJ CSNK2A2 SLC22A3 BTG1 HSP90B1 YBX3 ANKRD30A SLC38A2 FBXL18 ERN1 MORF4L2 AKT3 DSCAML1 YARS1 NRAS ARF1 KCNT2 ZCCHC7 YAP1 ABLIM1 GRIN2D
CD320 MAGT1 TNRC6B BCL2L13 ST3GAL2 TP53 CPEB3 THSD4 TGFBI NCEH1 BTBD7 RPS9 SPIRE1 PSME4 UBAP1 SIPA1L3 TXNRD1 RPS16 AUTS2 DEAF1 SLC25A21 GPX2 ZNF260 MYADM RPS19
ENTPD5 PAPSS2 VIM PTPN3 ARHGAP26 ARHGAP24 TMOD3 DSG2 MLPH LMO7 AK1 MLEC CAMKMT MARCKS EEIG2 KIDINS220 JMJD1C DSTN PLCB1 SF3B1 R3HDM1 NIPA1 SRGAP1 TRIM56 DNAJC2
SMYD3 SNRNP200 ANKS1B CALU ARRB1 CPPED1 CA12 CAMK1D APP SEPTIN10 PTP4A1 USP15 LDHB NFAT5 LITAF RDH10 RBM39 FTL TM4SF4 LAMTOR1 MAP2K4 FCGBP PARD3B VPS13C MYO1D
WWC2 TASOR SYNE2 SHANK2 ARHGAP42 DERA CHD6 LPGAT1 FILIP1 TOMM70 AKAP12 B4GALT1 MGA FGFR1 PPP1R13B MAPK6 ZYG11B RECQL DCAF5 MPRIP GLIS3 LANCL1 ZNF254 LPCAT3 CACNA1D
RPS27 PALLD NCOR1 TTC7A PDZD8 CNTNAP3B HNRNPC ZSWIM7 RPS7 RNF34 APLP2 NECTIN2 BLVRB PLA2G4A NRP1 ERCC1 RNF41 UBC ABHD17C PTCD3 SIN3A DGKD IL18 CP FA2H
MPHOSPH10 B4GALT5 NMT1 ACYP2 PPP4R3A SLC2A3 RNF145 CRIM1 EAPP DIPK1A DPY30 ERRFI1 FAF2 BICD1 SMOX GSR NOP58 PON2 BABAM2 SETDB1 PRKD3 PHF8 EFNA5 SPTAN1 PKP4
PAPPA MORF4L1 IGF2R PEDS1 CABLES1 FHIT BMPR1B ERBB3 KMT2C NBAS EIF4EBP1 SH3RF2 SPAG9 DDX6 RNF19A RHOQ FGG PPP4R3B ZNF346 LMAN2 RPS27A HOXB3 MTCL1 PRKCA TRPC1
AGR2 COPE PTPN12 EIF3A FOSL1 NFIB TRAF3 SQSTM1 TAOK3 ABCB9 TPM1 TAOK1 MTFR1 TM4SF1 ZNF518A FDPS SNX4 METTL16 AVPI1 SLC20A1 AFF4 SCN8A NLK FGA DPY19L3
DCUN1D4 ATE1 CLU RND1 RHPN2 NBEA BNIP3L GPATCH8 RPN2 FGB TSG101 SCAF11 ATP6V0A1 PPARG FBXO33 SKIL FBXL20 EBF1 ACSL3 MACROD2 SLC23A1 PTPRA MTF2 NR1D2 BICC1
TAF2 REV3L PDE4D RALGAPA1 PPHLN1 MYO1E TMEM120B LRRK2 ARHGAP5 ITGB5 FANCL LPIN2 MTUS1 ANK3 TMEM156 MDM2 PTGR1 TPM4 SLC25A13 SPATS2 ZNRF3 TMED10 ATM MGLL OGDH
GLS2 PRPF8 CFLAR STK24 SPPL2A ABI2 SNRPD2 TRPC4AP MMD EHBP1 FYCO1 PRKAR2A XIAP MEF2A PECR PCED1B HDAC7 MPHOSPH9 DIS3L L2HGDH AXL BHLHE40 VRK3 USP36 CNTNAP3
BRAF NFX1 UNK PDIA4 UBASH3B RBM23 PCNX2 PTBP3 TCF25 RPS6 LTBR LGR4 UBR5 FMNL2 UNC13B TACC2 KLHL5 SON CARMIL1 LAMA5 PDPR RDX WWOX HOMER2 TRIP12
ELF3 ATAD2B GRB14 GCC2 NAA38 HM13 MPZL1 LARP4 PABPC1 PRKCSH ABCC4 AP3D1 LMBR1 RSRC1 ZSWIM6 PSME3IP1 FNDC3B ABCC3 H2AZ2 MBD5 FGL1 PIKFYVE PPP6R3 NFE2L2 SRSF4
